Gene list: 14d ENA
Species: Rattus norvegicus
Database: Enrichr library TG GATES 2020
Set type: genes differentially expressed in rat or human cells and tissues after a compound
Resource: https://toxico.nibiohn.go.jp/english/

Genes (76):
- St3gal3 (ST3 beta-galactoside alpha-2,3-sialyltransferase 3)
- Rnf152 (ring finger protein 152)
- Olr59 (olfactory receptor 59)
- Cd14 (CD14 molecule)
- Apoa4 (apolipoprotein A4)
- Setd5 (SET domain containing 5)
- Scrn1 (secernin 1)
- Fbxl17l1 (F-box and leucine-rich repeat protein 17 like 1)
- Tent5c (terminal nucleotidyltransferase 5C)
- LOC102552343 (uncharacterized LOC102552343)
- Nox4 (NADPH oxidase 4)
- Rgs16 (regulator of G-protein signaling 16)
- Fmo5 (flavin containing dimethylaniline monoxygenase 5)
- Lox (lysyl oxidase)
- R3hdm2 (R3H domain containing 2)
- Serpina7 (serpin family A member 7)
- Crym (crystallin, mu)
- Tmco6 (transmembrane and coiled-coil domains 6)
- Synpo (synaptopodin)
- Inhbc (inhibin subunit beta C)
- Rt1-ec2 (RT1 class Ib, locus EC2)
- Csad (cysteine sulfinic acid decarboxylase)
- Coq10a (coenzyme Q10A)
- Adh1c (alcohol dehydrogenase 1C (class I), gamma polypeptide)
- Gnat3 (G protein subunit alpha transducin 3)
- Stac3 (SH3 and cysteine rich domain 3)
- Acsm2 (acyl-CoA synthetase medium-chain family member 2)
- Nupr1 (nuclear protein 1, transcriptional regulator)
- Prlr (prolactin receptor)
- Cxcl9 (C-X-C motif chemokine ligand 9)
- Meox2 (mesenchyme homeobox 2)
- Slc4a4 (solute carrier family 4 member 4)
- Gnb5 (G protein subunit beta 5)
- Lss (lanosterol synthase)
- Sorl1 (sortilin related receptor 1)
- Nt5e (5' nucleotidase, ecto)
- Chmp1b (charged multivesicular body protein 1B)
- Tmed3 (transmembrane p24 trafficking protein 3)
- Sult2a6 (sulfotransferase family 2A, dehydroepiandrosterone (DHEA)-preferring, member 6)
- Ca3 (carbonic anhydrase 3)
- Ddhd1 (DDHD domain containing 1)
- Slc22a8 (solute carrier family 22 member 8)
- Cyp4a1 (cytochrome P450, family 4, subfamily a, polypeptide 1)
- Slc22a30 (solute carrier family 22 member 30)
- Ubash3a (ubiquitin associated and SH3 domain containing, A)
- Gsta3 (glutathione S-transferase alpha 3)
- Rxrg (retinoid X receptor gamma)
- Wfdc3 (WAP four-disulfide core domain 3)
- Ggact (gamma-glutamylamine cyclotransferase)
- Crybg2 (crystallin beta-gamma domain containing 2)
- Clybl (citramalyl-CoA lyase)
- Ddx60 (DEXD/H-box helicase 60)
- Cdkn1a (cyclin-dependent kinase inhibitor 1A)
- Cyp2a1 (cytochrome P450, family 2, subfamily a, polypeptide 1)
- Hao2 (hydroxyacid oxidase 2)
- Gde1 (glycerophosphodiester phosphodiesterase 1)
- Adora1 (adenosine A1 receptor)
- Slc16a10 (solute carrier family 16 member 10)
- Mal2 (mal, T-cell differentiation protein 2)
- Pdk4 (pyruvate dehydrogenase kinase 4)
- Tyw1 (tRNA-yW synthesizing protein 1 homolog)
- Cmc1 (C-x(9)-C motif containing 1)
- Cyp3a9 (cytochrome P450, family 3, subfamily a, polypeptide 9)
- Adh7 (alcohol dehydrogenase 7 (class IV), mu or sigma polypeptide)
- Thnsl2 (threonine synthase-like 2)
- Vps37b (VPS37B subunit of ESCRT-I)
- Hmgcr (3-hydroxy-3-methylglutaryl-CoA reductase)
- Irs2 (insulin receptor substrate 2)
- Bdh2 (3-hydroxybutyrate dehydrogenase 2)
- Rasgef1b (RasGEF domain family, member 1B)
- Ppp2r1b (protein phosphatase 2 scaffold subunit A beta)
- Fabp7 (fatty acid binding protein 7)
- Tbccd1 (TBCC domain containing 1)
- Ctps2 (CTP synthase 2)
- Ugt2b34l1 (UDP glucuronosyltransferase 2 family, polypeptide B34 like 1)
- St6galnac4 (ST6 N-acetylgalactosaminide alpha-2,6-sialyltransferase 4)
